Selinexor _LS 180
Homo sapiens, Harmonizome dataset Tahoe Therapeutics Tahoe 100M Perturbation Atlas

Selinexor perturbation in LS 180 cell line (Tahoe Therapeutics)

Set type: drug perturbation
Association: gene-drug perturbation associations by differential expression of gene following drug perturbation
Measurement: gene expression by RNA-seq

Increased expression (100):
- SCNN1A (sodium channel epithelial 1 subunit alpha)
- XPO1 (exportin 1)
- CCNG2 (cyclin G2)
- FNDC3B (fibronectin type III domain containing 3B)
- OGA (O-GlcNAcase)
- PCCA (propionyl-CoA carboxylase subunit alpha)
- SAMD4A (sterile alpha motif domain containing 4A)
- ANO10 (anoctamin 10)
- CEMIP2 (cell migration inducing hyaluronidase 2)
- LURAP1L (leucine rich adaptor protein 1 like)
- SIPA1L2 (signal induced proliferation associated 1 like 2)
- TRPS1 (transcriptional repressor GATA binding 1)
- DOCK6 (dedicator of cytokinesis 6)
- ARL15 (ARF like GTPase 15)
- MACROD2 (mono-ADP ribosylhydrolase 2)
- BTBD9 (BTB domain containing 9)
- DMXL1 (Dmx like 1)
- RAD54L2 (RAD54 like 2)
- RASEF (RAS and EF-hand domain containing)
- TUFT1 (tuftelin 1)
- ZDHHC11B (zDHHC palmitoyltransferase 11B (putative))
- FHIP1A (FHF complex subunit HOOK interacting protein 1A)
- NFKBIZ (NFKB inhibitor zeta)
- TMTC2 (transmembrane O-mannosyltransferase targeting cadherins 2)
- ICA1 (islet cell autoantigen 1)
- HSP90B1 (heat shock protein 90 beta family member 1)
- SULT1C4 (sulfotransferase family 1C member 4)
- TNFRSF21 (TNF receptor superfamily member 21)
- HSPA4L (heat shock protein family A (Hsp70) member 4 like)
- NAMPT (nicotinamide phosphoribosyltransferase)
- CHRM3 (cholinergic receptor muscarinic 3)
- KLF7 (KLF transcription factor 7)
- SEL1L (SEL1L adaptor subunit of SYVN1 ubiquitin ligase)
- GPCPD1 (glycerophosphocholine phosphodiesterase 1)
- NEDD9 (neural precursor cell expressed, developmentally down-regulated 9)
- WHRN (whirlin)
- DUSP10 (dual specificity phosphatase 10)
- STAT3 (signal transducer and activator of transcription 3)
- SLC12A2 (solute carrier family 12 member 2)
- RIMBP2 (RIMS binding protein 2)
- VEGFA (vascular endothelial growth factor A)
- HIVEP2 (HIVEP zinc finger 2)
- PPARGC1A (PPARG coactivator 1 alpha)
- FHL2 (four and a half LIM domains 2)
- ARFGEF3 (ARFGEF family member 3)
- LRRC8D (leucine rich repeat containing 8 VRAC subunit D)
- DENND4C (DENN domain containing 4C)
- CXCL3 (C-X-C motif chemokine ligand 3)
- NUDT16 (nudix hydrolase 16)
- NDFIP2 (Nedd4 family interacting protein 2)
- ETS2 (ETS proto-oncogene 2, transcription factor)
- SQSTM1 (sequestosome 1)
- PALM2AKAP2 (PALM2 and AKAP2 fusion)
- SLC22A15 (solute carrier family 22 member 15)
- PRELID2 (PRELI domain containing 2)
- ARFIP1 (ARF interacting protein 1)
- GARRE1 (granule associated Rac and RHOG effector 1)
- PTEN (phosphatase and tensin homolog)
- OCLN (occludin)
- SMAP1 (small ArfGAP 1)
- RND3 (Rho family GTPase 3)
- MRPS6 (mitochondrial ribosomal protein S6)
- SLC9A2 (solute carrier family 9 member A2)
- TMC5 (transmembrane channel like 5)
- ADGRV1 (adhesion G protein-coupled receptor V1)
- VAV3 (vav guanine nucleotide exchange factor 3)
- ATP6V1H (ATPase H+ transporting V1 subunit H)
- PTPRN2 (protein tyrosine phosphatase receptor type N2)
- ADARB1 (adenosine deaminase RNA specific B1)
- CRIM1 (cysteine rich transmembrane BMP regulator 1)
- UBE3D (ubiquitin protein ligase E3D)
- CAPN5 (calpain 5)
- CXCL2 (C-X-C motif chemokine ligand 2)
- EFNA5 (ephrin A5)
- RYBP (RING1 and YY1 binding protein)
- MEF2A (myocyte enhancer factor 2A)
- ARRDC3 (arrestin domain containing 3)
- ANKRD13A (ankyrin repeat domain 13A)
- SH3TC1 (SH3 domain and tetratricopeptide repeats 1)
- C3orf52 (chromosome 3 open reading frame 52)
- UST (uronyl 2-sulfotransferase)
- PPME1 (protein phosphatase methylesterase 1)
- PFKFB4 (6-phosphofructo-2-kinase/fructose-2,6-biphosphatase 4)
- GSE1 (Gse1 coiled-coil protein)
- TGFBR3 (transforming growth factor beta receptor 3)
- PTCH1 (patched 1)
- TPD52L1 (TPD52 like 1)
- ERRFI1 (ERBB receptor feedback inhibitor 1)
- STX16 (syntaxin 16)
- ATF3 (activating transcription factor 3)
- CTIF (cap binding complex dependent translation initiation factor)
- PCSK5 (proprotein convertase subtilisin/kexin type 5)
- PARVA (parvin alpha)
- MPC1 (mitochondrial pyruvate carrier 1)
- GYS1 (glycogen synthase 1)
- NEBL (nebulette)
- MUC13 (mucin 13, cell surface associated)
- LRRTM4 (leucine rich repeat transmembrane neuronal 4)
- ELP4 (elongator acetyltransferase complex subunit 4)
- TMEM65 (transmembrane protein 65)

Decreased expression (100):
PTMA, TMSB10, ATP1B1, GAPDH, NPSR1, RPS6, FTH1, ACTG1, KRT18, NALF1, TPT1, CD55, ALCAM, ANXA2, FAT1, ITGA6, S100A6, CEACAM5, HSPA5, HSP90AA1, KRT8, GREB1L, H1-0, RPS8, GMDS,
PKM, ANTXR2, GCC2, GRIN2B, LDHA, POTEF, EPCAM, ONECUT3, RPL23, PIGR, MUC6, RPS19, FLNB, PABPC1, PHLDA1, SPTBN1, HSPD1, TPM4, PGK1, YWHAZ, NCOR1, SLC7A11, S100P, RPL35A, RPLP1,
CALB1, PPP2R2A, MUC5AC, KIF5B, HSP90AB1, RPL11, RPLP0, RPL26, DSPP, RPL34, ACTN4, LRCH1, NFAT5, PTPRR, RPS12, PERP, PRSS3, ASPH, RAB10, MED13L, ZFAND3, SAMD5, B2M, TNS4, PPARG,
TXNIP, RPL19, LRRFIP1, FERMT1, SERPINE2, FTL, RPS3, BAZ2B, BCAT1, EIF4G2, ANKRD11, LOC112694756, SH3D19, PSD3, EHBP1, RPS27A, ENO1, PITPNC1, ANKRD17, ARHGAP5, APBB2, RPL8, RPS23, KRT19, TPI1
